Set: BRD-K28296557_Akt inhibitor IV_HT29_24.0_h_10.0_um
Species: Homo sapiens
Database: Harmonizome dataset LINCS L1000 CMAP Signatures of Differentially Expressed Genes for Small Molecules
Set type: small molecule perturbation
Association: gene-small molecule associations by differential expression of gene following small molecule perturbation
Measurement: gene expression by L1000 assay

Increased expression (216):
TRAK2 GOLPH3L NIBAN1 P4HA2 GARS1 NFKBIB MCL1 PCK2 MAP1B HMGCS1 CREB3L2 CXCL2 TMEM214 CTDSP2 DDIT3 ATF4 CEBPG TAX1BP1 SARS1 CYP1B1 VEGFA COPB1 TUFT1 WARS1 MXI1
IDS ARMCX1 LMO4 EEF1AKMT3 RAB9A ISG20 SEC24A TBL2 IFRD1 CDK2AP2 SERTAD2 HYOU1 ARHGEF2 IL6 HSP90B1 CLDN3 EIF2AK3 GOLGA4 DNAJC3 LARP6 TSPYL2 DUSP5 TACC2 AIM2 YPEL5
MLPH SLC1A4 GLRX FKBP11 FICD ATF3 PMP22 IFI6 SLC35B1 PPP1R15A SDF2L1 CARS1 LIN37 1060P11.3 KDELR2 H1-0 TXNIP NDEL1 YARS1 SEC31A WBP2 LDLR HSPA13 SLC2A3 MIA3
DNAJC6 SQSTM1 SLC7A5 PRRC1 GABARAPL1 GFPT2 RETREG2 HSPA5 MARS1 EGFL6 PSAT1 CYP27B1 IRS2 GOLGB1 BLVRB RB1CC1 BTG1 GFPT1 ANKRD10 NEU1 CKAP4 TSKU CD55 TRDV3 MARCHF8
MIR22HG CDKN1A ATF6 TRIB3 SUCO CHAC1 P2RX4 RABAC1 OPTN BAG3 INSIG1 RELB TMEM39A UGDH EDEM1 CTSL GADD45A TMEM41B NUCB2 NFIL3 ABHD4 CD163 CTH PJA2 IGL
HSPA1A CXCL13 PER1 NUPR1 KCNK1 RRAGD SLC33A1 SPTSSA SHMT2 TMEM45A DDIT4 CRELD2 CXCL5 OS9 CLCN3 KDM3A COPB2 ARF4 TRIM2 GORASP2 TSPAN31 RAP1GAP TLK2 TFE3 MAFF
HERPUD1 MAP1LC3B NFE2L1 XBP1 SIK3 GADD45B DNAJB1 WDR45 DNAJB2 HTATIP2 HBP1 GRB10 GNB5 CLIC4 RIOK3 JMJD6 RRAGC SERP1 SLC3A2 TPP1 SOD2 PMAIP1 NFKBIA COPA SEC23B
DRC9 MKNK2 HMOX1 FEM1C FKBP14 MANF KLF4 P4HB NAMPT RCBTB2 ASNS NRBF2 ARFGAP3 CCPG1 ADGRG1 DNAJB9 KYNU SEL1L RHOQ PRSS8 FBN2 ARMCX3 HDLBP AARS1 GMPPA
SEC62 TSC22D3 TARS1 SEC24D OSER1 PRUNE2 HSPA6 SRP19 FAM114A1 XPOT FOXO3 RETREG1 STC2 KLHL24 WIPI1 SLC7A11

Decreased expression (214):
COCH RRM1 CD24 CYBA GATM CTPS1 DEK ESR1 ITGB1BP1 CAPZA2 CKLF DSCC1 TCN1 SRM GSTM3 TFF1 MSH6 MCM4 BID FHL1 LIG1 MCM3 ENC1 ADD3 NCAPD3
PCLAF CCNA2 LMNB1 HMGCS2 RBBP4 ZWINT ID1 FANCL SNRPD1 HNRNPA2B1 RGS2 RAD51 GTF2H5 EFEMP1 PARP1 SORL1 PLAT UBE2N GGH KCTD12 SRSF7 NAT1 SUCLG2 FPGS FASN
OIP5 IGFBP7 TFDP1 CSE1L MCM7 TFPI2 AREG RFC3 SRSF3 GATA2 GPX2 KRT19 RNF128 ID4 SORD PXMP2 GPD1L PBK CDC25A THBS1 EEF1E1 PPIF KIF20A MCAM MAD2L1
TRIP13 AHCY RCN2 LSM6 MKI67 DUT DCK SMC2 ISYNA1 ARHGDIB LSM3 TMEM14A TYMS SNRPE MXRA5 TUBB PTGS2 MGST2 ADIRF SEPTIN11 DTL SKP2 HMGB1 NME1 CCNF
LYPLA1 KRT13 POLR2L CDC45 VRK1 RRM2 ANP32A PRKAR2B PDGFD CDK1 SPRR3 SNRPG RELN DHFR UNG XIST MCM10 NDUFB6 HADH ABCE1 MRPL20 MTHFD1 SUMO3 RARRES2 TMPO
SRSF2 FERMT1 CBFB EIF1AX CASP6 POLR3K FGFR3 LUM FEN1 HACD3 PRIM1 SNRNP25 PRKDC HNRNPAB EMP2 MCM2 ADH1B SRSF1 AGPAT5 SKIC8 ASF1B SMYD2 GPX3 CX3CR1 RPA3
HIGD1A GTF2A2 MCM5 TBC1D4 TMEM109 MELK MSH2 NR2F1 SPC25 NAE1 HMGN3 NMU EEF1A2 GINS2 EIF4E RBMX CCNE2 MARCKSL1 NR2F2 PTGS1 NME4 HPRT1 PDSS1 GINS1 SNRPF
CA9 CRYZ RGS4 TUBB4B FABP5 SIVA1 ATAD2 DCTPP1 FANCI TMEM47 BZW2 TSPAN6 IFRD2 DLGAP5 AKT1 MYBL2 C7 TRAP1 CYB5A KLK10 S100A4 KANK1 RANBP1 MYCBP H2AX
LOXL1 C1QBP PCNA SPINK1 ALDH1A3 SELENOW ALDH5A1 NUP210 BMP4 MCM6 CFI HES1 ILF3 POLE2
